Organism: Homo sapiens
Source: Enrichr library Sciplex Drug Perturbation Signatures 2025
Set type: genes differentially expressed after treatment with a drug or compound
Resource: https://jaspar.elixir.no/

Up-regulated or higher (499):
UBL4A, ZNF526, PPP1R12A, KRIT1, FANCC, GDE1, UQCRC2, PLOD1, SRPK1, CCT3, SLC27A4, CUTA, PTMS, RBBP6, GLG1, SLC4A2, CNTN1, NAP1L1, SLIT3, RPS23, CA12, FAM107B, TM4SF1, NXPE3, KIAA1958,
THRB, TKT, BUD23, RPS7, BASP1, PSMC4, CYP2S1, TMEM97, ADGRA3, PPP3CA, RPS9, ASPM, RPS3, C1QBP, FAT1, TMTC3, ACTR1A, CRTAP, LBR, YY1, SCD, MMS22L, RPS5, KDM4C, RPS2,
MBD5, TANGO6, MUC5AC, PGRMC1, AP2S1, SIL1, VKORC1L1, PON2, NECTIN2, VPS72, CDC50A, YBX1, LARGE1, TBC1D8, NKTR, WBP11, TAF1D, XRCC6, MZT2B, PPCDC, CD151, RPL15, HSP90AA1, GALNT15, DNAJC9,
KDELR1, SEPTIN7, HNRNPUL1, NUSAP1, PGRMC2, ARF1, SNX3, GPX2, SLC38A2, H3-3B, PDIA6, TIMM50, RAB33B, AP1S3, SDC1, SMIM44, KANK1, ECPAS, YWHAB, DDX56, SGPP1, VDAC2, CENPK, RPL29, FASN,
NSMCE2, PPIB, SRP72, LIMCH1, CTPS2, CHD1, DCBLD2, MYO19, ZDHHC9, TRIM66, LAMC1, CCT2, PKM, KTN1, TMTC2, PUM3, HNRNPU, API5, GAPDH, ARHGDIA, ACTG1, SMAD5, TENT2, OGDH, PHF20L1,
HSP90B1, TBC1D1, RPS20, CLU, ATP5PF, SYT1, PRR11, EIF3H, RPS12, SNRPB, CEMIP2, RPL19, ELOVL6, RANBP2, TUBB, FTL, PTGES3, CDC123, BCLAF1, IER3, SFPQ, ALDH3A2, PUF60, CYBA, PFN1,
POLR2E, CLNS1A, ITGB1, PBX1, PRKD2, SLC7A11, KRT10, TUFM, SSR1, SSBP2, KIF20B, QSER1, RTF2, TMEM33, RPS13, CSRP1, RPS6, RPL13A, S100A6, EPB41L4A, ZC3H18, NUDT5, SMC3, ZC3H14, FDFT1,
ENO1, NOTCH3, KRT8, TOP1, PDS5B, UBR3, NRCAM, RABGAP1L, RPS24, CEBPZ, RPL18, MICU1, DPP9, LSM4, RBCK1, RPS14, PPM1G, MED6, MRPL13, RPL7L1, CNOT10, DEGS1, ALDH3A1, POTEF, ZDHHC5,
LRPPRC, MSI2, TPX2, USP9X, NCAPH, ZNF251, TMEM214, CD63, LRP12, SCAP, SFTPA2, PTTG1IP, DSPP, RSL24D1, SLC39A6, ATRN, SLC31A1, ITGA6, ARPC4-TTLL3, ANGPT1, MGAT5, LIMS1, MARCKS, LDHA, PCYOX1,
GRIN2B, AKR1B10, EIF4E2, UNC13A, BLM, RNPS1, REL, MAML2, TMEM131, NQO1, PSMD8, TPT1, ACTN4, CST3, SARS2, MED13L, HELLS, LAPTM4A, MAN1A2, KNOP1, IMMT, CCDC150, EFTUD2, RBL1, TMEM109,
RPL21, MTIF2, HUWE1, TEAD1, ANAPC11, PTGS2, ANKRD17, ASPH, PDS5A, SLC2A1, COXFA4, RAB22A, NPM1, PLPP2, NRIP1, DHX33, ZFHX3, RPL4, RBM26, RAB14, NCAPD2, TPM2, ATP6V0A1, UTY, IP6K2,
GPATCH4, SERBP1, TM4SF4, ADAM15, SMG6, GINS1, PDLIM5, DIP2C, SSR2, AGL, KRT18, GRAMD1B, SMC4, RPLP1, PHIP, CENPF, RPL30, CENPE, LRRFIP1, MRPS11, DDX41, HMGA1, MUC5B, EPRS1, SDHA,
RPL37A, FA2H, TFCP2, POLA1, HSPD1, CDC27, DNAJC22, CALR, OGFOD1, MORC4, LMNA, RUVBL1, AGR2, NPAS2, EPAS1, DIAPH1, TIMELESS, LRP5, ANXA2, CKAP2L, GFOD1, TACC1, MTDH, VASP, RAP1GAP,
ARB2A, TUBA1B, FBXW7, CEP120, EIF2S3, RPL10A, SLC16A1, PTPN11, ETV4, EDEM3, MFSD12, MCM8, FGFR4, PSMB7, PPARG, HSP90AB1, ADGRE5, POLR3A, GSTP1, SLC30A5, HSPA4, SPTBN1, TESC, CANX, BSG,
UVRAG, PIP4K2A, EMC4, NFXL1, CAPNS1, RPL38, MED13, VDAC1, RPS16, ATP2B1, MAPKAP1, ALDH1A1, ALDH18A1, TMED3, MBOAT7, TEX10, WNT7B, DENND5B, BRCA2, TRNP1, AKR1C3, TMSB10, EXOC6, NUP153, ADNP,
PTPRJ, TLN1, ZBTB38, MYADM, CNOT9, RTN4, PCNX2, HSPBP1, CAMSAP2, ARID1B, SNU13, NAT8, CELSR1, XPR1, PDE4B, PTP4A2, CCDC47, ECT2, MED12, RPL35, IPO7, SPECC1, EIF4G1, UBE3C, RPS8,
SLC12A2, SH3D19, RPL5, FARSB, PHKB, SPRED2, ID3, LSG1, KARS1, RPL23, CAPZB, EIF4B, KRCC1, SRRM1, RBBP7, EIF3I, HDAC8, PDCD6IP, HDGF, ARHGAP42, DTL, PRRC2C, MBD4, KRT81, RPL14,
MAP2K3, LRP10, KMT2C, CEACAM6, DUSP4, TPI1, TIAL1, FTH1, EIF4G2, TPST1, TUBB4B, SLC6A6, AKAP12, RAD21, PDIA3, KIF18B, MRPS18B, TPM3, RPSA, NME1, NDC1, TFRC, SLC1A5, LDHB, PTMA,
MCTP1, PLEC, RPL7A, SRSF7, DCAF10, NAMPT, TBC1D14, IGF2BP1, ETF1, ZMAT4, HSPA5, SH2D4A, FER, ZNF189, RPS28, KCTD3, DCTN5, SMAD3, SUGP2, HNRNPR, EIF5AL1, HPCAL1, SANBR, RPS19, IGFBP3,
MAN2A1, SYNGR2, NR2F6, SLC38A1, MAP3K20, ATP5F1E, ARL6IP1, EIF5B, SH3PXD2A, CENPI, SSBP1, MYRF, IMMP2L, ATP5MC2, APLP2, PARVB, PPP1R14A, NUP214, AP1M2, PRMT1, PRICKLE2, EBF1, PTBP1, LIN52

Down-regulated or lower (500):
KIAA0319, PHLPP1, SRGAP1, TMOD3, PSEN1, ZFAND6, BCAS3, DNAJA1, GCNT2, TM4SF20, SNW1, ATRX, ATOSA, FHIT, MAP3K5, ZMYM2, METTL16, DDX5, ZSWIM6, PCED1B, KMT5B, KANSL1, THSD7A, RSF1, UBE2E2,
FGA, EPB41L5, LPP, PLD5, AIFM2, PTPRS, CEP112, COP1, ATXN3, SULT2B1, PARD3, STAT3, CYB5B, TNFRSF1A, KRT7, HEATR5A, GMDS, ACBD3, PALS1, CDS2, MPG, CSGALNACT1, ZNF33A, SAMD8, MYLK,
SNX25, CYTH3, AGAP1, UEVLD, WDFY3, KLHL5, HGD, DUSP5, USP3, GCLC, PBX3, ALCAM, SPPL3, CAMK1D, CLIP1, RNPEP, WDR26, SEPTIN9, RAB6A, CDK13, RPS6KB1, TNPO3, MYL6, HELZ, RBPMS,
RANBP17, NFAT5, MAP7, RBM25, RAP1GAP2, NCOA3, SPACA6, SOAT1, ASXL2, ZBTB35, TCP1, ABHD3, DYM, CUX1, CAB39, RBBP8, PCSK5, C5, MPPE1, UBE2R2, FOCAD, PIBF1, HDLBP, PRKCA, THSD4,
PUM1, UBE2E1, ASAP1, CDYL, RAB2A, STRN3, FOSL1, YWHAE, RAD51B, BMS1, GABRB3, WDR59, PCBD2, GOLT1B, EDN1, PLCE1, UHRF2, SOCS5, RASAL2, PARD3B, GPRIN3, MPHOSPH9, LDLRAD4, MGST1, CMIP,
ABTB3, CASC3, IFT88, NRG1, HMGCS1, IQGAP1, PTBP3, DPP8, ARL15, ZFYVE16, SFXN5, ANKRD11, FGD6, NRP1, REV3L, SMYD3, GPCPD1, ARHGEF28, NBEA, DYNC1H1, GALM, JMJD1C, NETO2, SLX4IP, ERC2,
TNS3, BRAF, PIAS1, MGLL, GSR, GATAD2B, ARHGAP5, DSTN, ANXA4, SQSTM1, CASTOR2, DARS1, LTBP4, SEMA3C, CPPED1, HOOK3, EFNA5, GLDC, PDE8A, PACS1, HGSNAT, VCL, VMP1, ACACA, SLC7A5,
WWC1, PPP6R2, PLEKHA6, ARHGAP11B, CNTNAP3B, APP, SLC7A6, NOL10, CPEB4, DAPK1, NEIL3, PAPPA, ADAMTS10, OSBPL8, AUTS2, BPTF, GLCE, GTF3C2, SUPT6H, FCHSD2, SCN9A, ELL2, PTPRA, MBTD1, CEACAM19,
TRPM7, KIF3C, TMLHE, DENND1A, SUMF1, PDE7B, SUCLG2, EHBP1, USP34, WDPCP, TRA2A, VGLL4, DDX54, CHST11, PIK3C2A, GBE1, TMBIM4, DNAAF9, BCL2L1, TCF20, TANC2, ALDH2, EIF2AK3, C1D, RPAP2,
GOLM2, GULP1, FNDC3B, SCLT1, SPIRE1, GDI2, PRKCSH, NSRP1, FAM81A, SLC23A1, LMBR1, CYSTM1, SLC45A4, SLMAP, TRIO, CPLANE1, GPRC5A, SHANK2, PAWR, ATM, NCOR1, TFPI, PHACTR2, RNF38, PDXK,
MPP3, GTF2F2, SLC39A11, UBAP2, BLVRB, WIPF1, MYO1E, NFIA, PLPP1, OSGIN2, WWOX, SERPINE1, VEZT, RARRES1, ZNF148, PLOD2, SENP6, FTO, RNF213, STARD7, PI4KA, UBR2, PRELID2, ARIH1, RALGAPA1,
PDE10A, PPP1R21, MDM2, CHKA, LUC7L, NUMB, DIP2B, IL6ST, N4BP2L2, UGDH, ZCCHC10, COMMD1, TNFAIP8, ATP1B3, SESTD1, TBC1D22A, RIOK3, NUDCD3, MEGF9, AK1, SREBF1, ZC3H7A, ARHGAP35, HP1BP3, SRPK2,
PLCB1, RERE, GSK3B, LPAR1, ATXN1, NCOA1, ABCC2, CFH, NSD2, ARID2, LRBA, UBE4B, KCMF1, MDM4, FBXO17, ELMO1, BRIP1, TGFBR2, FGB, MTR, DHRS3, SLC22A23, SUPT3H, DTNB, PLEKHA7,
MKLN1, GOSR1, PDE4D, MRTFB, PATJ, SPAG9, GOLGA4, SNX8, PPP4R3A, VWA8, COG5, CYP24A1, RAB10, FBXL20, SLC35F3, TGFBI, MTUS1, HIF1A, MBNL1, KLHL20, IRS2, ST7L, ABTB2, NUFIP2, URI1,
SPIDR, COL4A5, INPP4B, UNK, TRAPPC9, GNAQ, ZKSCAN1, PRIM2, AAGAB, CD46, TRAF3, KIF1B, SLC22A3, IGF1R, NF1, MYO9A, KIF13A, KDM2A, RUSC2, TAOK3, PAFAH1B1, LDLR, ICE2, CRIM1, ECI1,
FOXP1, ABCC4, UBTF, INO80, TXNRD1, LRMDA, B4GALT1, POLK, ESYT2, RBM39, CLIP2, TCF12, WSB1, CACNA2D1, RBFOX3, GPC6, ANK3, AOPEP, PHF21A, RAPH1, KLF6, HIBCH, HIPK2, FRMD3, DNAJC16,
CLASRP, DUSP16, RNF19A, KIFC3, MAP1B, DHX34, SCARB1, TMEM245, EAPP, GPATCH8, CAMK2D, PCCA, CASK, RHPN2, NFKB1, ZNRF3, FNDC3A, PCM1, PCMTD1, CNKSR3, ROCK2, TRIM37, LIMD1, PACSIN2, BRCC3,
TNRC6B, RHEB, FZD6, TANK, ZNFX1, SRFBP1, ABCC1, FN1, PLEKHA5, ZSWIM7, EIF4G3, DOCK5, PLD3, FOSL2, C2CD3, R3HDM1, SDCCAG8, CP, LASP1, SKP1, ZNF586, BAZ1B, KMT2E, SEC31A, PTGR1,
KYNU, TTC17, HERC4, PLEKHH2, NINL, KLHL15, SOS1, USP32, PALLD, POGZ, CARMIL1, GNB5, LATS2, OGA, COG7, ODR4, ATE1, ZNF609, SECISBP2, TTC28, HNF4G, AFF4, BRWD3, DAND5, TUT7,
GLYR1, PMEPA1, LTBP1, ABCC3, MCU, PEX14, AVPI1, MARK3, IFT74, ITGA3, MAML3, SETDB1, NFATC3, NBAS, PRKCE, AVL9, SIPA1L3, DDX46, RPL28, ZZZ3, KDM5A, GFM1, BICC1, CD2AP, FBXW8

Set: A549 BARICITINIB 10UM 24H
